Hydrochlorothiazide-1500 mg/kg in CMC-Rat-Kidney-5d
Rattus norvegicus, Enrichr library DrugMatrix

Set type: genes differentially expressed in rat or human cells and tissues after a compound
Resource: https://ntp.niehs.nih.gov/drugmatrix/

Up-regulated or higher (348):
Aadat, Acadvl, Acat1, Acly, Acp3, Acsl4, Acsm2, Acta2, Adora3, Adss2, Agxt2, Aifm1, Ak2, Akt2, Alb, Amacr, Apcs, Asxl1, Atp1b1, Atp5f1a, Atp5mc1, Atp5mc2, Atp5mf, Atp6v0e2, Atp6v1c1,
Atp6v1f, Baat, Banf1, Brk1, Bsg, Btf3, C18h18orf32, C1qc, C5h1orf210, Calm2, Calml4, Capn15, Ccng1, Ccs, Cct2, Cdk1, Chd1l, Chst10, Churc1, Ciao2a, Clpp, Clta, Cltc, Cltrn, Cmbl,
Cmpk1, Col4a5, Comt, Cope, Cops9, Cox17, Cox5a, Cox7b, Cpeb4, Cpq, Crem, Crym, Cryz, Csrp1, Cstb, Ctbs, Cth, Ctsc, Ctsd, Ctsh, Ctsl, Cubn, Cxcl10, Cxcl12, Cycs,
Cyp4a8, Cyp51, Dapk1, Ddc, Defb1, Depp1, Dio1, Dstn, Dus1l, Dusp2, Dusp7, Dync1i2, Eci3, Egf, Eif5, Emc3, Ephx2, Etnk1, Fahd2a, Fbln5, Fbp1, Fbxw5, Fgf9, Fh, Fkbp5,
Fmo3, Folr1, Foxa3, Ftcd, Fth1, Fxyd2, G6pd, Gabarap, Gadd45a, Gadd45gip1, Gatm, Gclc, Gclm, Gdf15, Gdi2, Ghdc, Glb1, Gldc, Glod5, Glrx3, Glul, Grhpr, Hacl1, Hadhb, Hao2,
Herpud1, Higd2a, Hmga2, Hmgb1, Hnmt, Hnrnpf, Hpn, Hprt1, Hrg, Hsd11b2, Hsd17b10, Hsd17b12, Hspa5, Hspa8, Hspe1, Hypk, Iah1, Idh3g, Idi1, Ifngr1, Ifrd1, Inhbe, Ipmk, Itgb1, Jagn1,
Jmjd1c, Kcna2, Khk, Klf6, Klf9, Klk1b3, Kmo, Kti12, Lactb2, Lamp1, Lamp2, Lamtor4, Ldhal1, Ldhb, Lgals3, LOC120101643, Lypla1, Lyz2, Mag, Map2k5, Mcrip2, Mgp, Mmp2, Mpc1, Mpdu1,
Mpst, Mrpl15, Mrpl53, Mrps23, Mrps25, Mrps5, Msrb1, Naxe, Ncbp1, Ndel1, Ndfip1, Ndrg1, Ndufb8, Ndufs6, Ndufs7, Nfe2l2, Nherf1, Nipsnap1, Nit2, Nlgn2, Nme1, Nop10, Npc2, Npm1, Nptxr,
Nr1h3, Nr1h4, Nubp1, Nudt4, Odc1, Oplah, P4hb, Pabir1, Pah, Papss1, Park7, Pcca, Pck1, Pdzk1ip1, Pebp1, Pecr, Pef1, Per1, Perp, Pgk1, Pgrmc1, Pklr, Pld2, Plekhb2, Pc,
Popdc2, Ppa1, Ppp1ca, Ppp1cc, Ppp2ca, Ppp2cb, Ppp3r1, Ppp4r3a, Prdx1, Prdx2, Prelid1, Prodh2, Prph, Psmb10, Psmb4, Psmb7, Psmd2, Psmd3, Pts, Rab11fip3, Rab5if, Raly, Ran, Rarres2, Rasl10b,
Rbbp7, Rbp1, Rdh16, Ren, Resf1, Retsat, RGD1561181, RGD1565157, Rhoc, Rims2, Rin2, Rpl10, Rpl23, Rpl32, Rpl35a, Rps10, Rps11, Rps5, Rps7-ps20, Rpsa, Scn1b, Scn4a, Scnm1, Sctr, Selenof,
Selenop, Sephs2, Serpini2, Sertad1, Shmt2, Slc22a1, Slc22a18, Slc25a3, Slc25a33, Slc25a4, Slc37a4, Slc3a2, Slc6a18, Slc6a8, Slco1a1, Slco1a8, Slpi, Snw1, Snx2, Sod1, Son, Sorbs1, Spag9, Spp1, Sptbn1,
Srsf5, Stard10, Stmn1, Suclg1, Sult1c2a, Tacr1, Tagln, Tagln2, Tbca, Tgm2, Tgoln2, Tmed10, Tmed2, Tmem205, Tmem223, Tmem252, Tmem51, Tnf, Tnfrsf12a, Tnfsf12, Tob2, Tomm20, Tpt1, Trak1, Trappc5,
Trappc6a, Trir, Tsc22d1, Tsku, Tst, Tuba1b, Txn1, Ubl3, Ugdh, UGT1A6, Uqcrc2, Uqcrh, Usp2, Usp40, Vdac3, Vkorc1, Vps4a, Vps51, Washc3, Ywhae, Ywhah, Zfp354a, Zfp638

Down-regulated or lower (252):
Tle2, Anp32e, Mrps35, Lrpap1, Pkig, Galnt11, HIST1H4B, Bend5, Rab17, Canx, Slc7a12, Itpa, Atp6ap2, Rida, Rps8, Mrps16, Cmtr1, Ugp2, Fam149b1, Rps15, Rpl6, Rhot1, Kmt5a, Dpp4, Nit1,
Zfp36l1, S100a4, Rab29, Rnf10, Cpne3, Tacstd2, Wsb2, Lias, Emc2, Snrnp27, Ermp1, Pgam1, Mif, Cxxc5, Dalrd3, Inmt, Slc45a3, Sert1, Srrm2, Hp1bp3, Timm8a1, LOC103690178, Ankmy2, Palm2akap2, Echdc2,
Clcnka, Slc31a2, Lrpprc, Ca2, Kank1, Cdo1, Commd8, Tff3, Tmem204, Eif4g2, H1f0, Irf2bpl, Hebp1, Mpnd, Emcn, Dis3l, Bckdhb, Pttg1ip, Vdac2, LOC690109, Nrep, Mavs, Trappc13, Acadm, Rps17,
Hspb6, Gpx3, Isyna1, Mgst1, Apoe, Akr7a3, Lypla2, Psat1, Ndufa5, Btbd1, Acaa1b, Tubb4b, Glyr1, Gpha2, Scamp2, Vps29, Gsta2, Xylt1, Osbpl9, Manba, Bkgd, Cox19, Pole4, Slc25a10, Nid2,
Cggbp1, Plpp3, Gk, Mdh2, Calb1, Slc22a2, G6pc1, Zfand6, Txnip, Irf7, Rps6, Cdc42, Osgin1, Umod, Maf, Bri3, Rps3a, Cdhr5, Lrp2, Dhrs11, Spp2, Tns1, Arpin, Ahcy, Akr1a1,
Gstp1, Sub1, Psmg1, Hbs1l, Ccl6, Ibsp, Eef1b2, Grn, Anpep, Gyg1, Mat2b, C1qbp, Azi2, Coprs, Arl2bp, Plau, Pmvk, Hsbp1, Gnb1, Thnsl2, Echs1, Ppp3ca, Clpx, Abhd17c, Slc19a1,
St3gal6, Fam107b, Atp5f1d, Armc10, Ctdsp1, Ppp1cb, Agrn, Nr2f2, RT1-Da, Larp4b, Micos10, Haao, Akr1b1, Kctd6, Sf3b2, Klc4, Trappc1, Cd74, Cnppd1, C13h1orf115, Mrpl28, Cdipt, Cnpy3, Rps19, Pyroxd2,
Mesd, Phb2, Xpo7, Plcg1, Mrfap1, Chd8, Cisd1, Ggh, Cul3, Cbs, Sparc, Tyrobp, Dcxr, Abhd14b, Dst, Adam15, Sh3tc2, Ankib1, Jade1, Igfbp5, Ndufb5, Flna, Psma4, Use1, Nomo1,
Araf, Usp3, Pgm2, Slc3a1, Upb1, Tmem183a, Epcam, Entpd4, Slc17a5, Tsen34, Bckdk, Serping1, Maf1, Ndufb10, Ip6k1, Skap2, Prlr, Znrf1, Sostdc1, Slc35b3, Clp1, Plbd2, Ankrd13c, Prkg2, RGD1564906,
Slc4a4, Klc2, Sypl1, Rpl12, Tspan3, Hmgn1, Atp5mc3, Sptlc1, Pbld1, Coa5, LOC302085, Dpys, Dao, Gp2, Ube2z, Mtarc2, S100a16, Zfp36l2, Wbp2, Cnn3, Dynll2, Capn6, Smpd1, Ppp1r1a, Gstt3,
Ctnnal1, Bag1
